# ERAD genes in HEK293T

Organism: Homo sapiens
Source: BioGRID ORCS
Library: Toronto Knockout version 3 (TKOv3) (CRISPRn, knockout, Cas9)
Format: Pool, phenotype screen
Genes scored: 18192
Analysis: MaGeCK
Hit criterion: Score.1 (MaGeCK Score) <= 2.05e-10
Study: van de Weijer ML (2020), PMID 32738194

Hit genes are those whose KO resulted in high levels of a GFP-tagged ERAD substrate reporter (CYP51A1TM), suggesting that the gene plays a role in proper ERAD function

Hits (16):
- TMEM259 (transmembrane protein 259): MaGeCK Score 9.75e-16
- HM13 (histocompatibility minor 13): MaGeCK Score 1.33e-15
- SEC63 (SEC63 protein translocation regulator): MaGeCK Score 3.75e-15
- RNF185 (ring finger protein 185): MaGeCK Score 1.02e-14
- SEC61B (SEC61 translocon subunit beta): MaGeCK Score 1.19e-13
- UBE2K (ubiquitin conjugating enzyme E2 K): MaGeCK Score 1.43e-13
- UBE3C (ubiquitin protein ligase E3C): MaGeCK Score 1.87e-13
- TMEM41B (transmembrane protein 41B): MaGeCK Score 9.87e-13
- EEFSEC (eukaryotic elongation factor, selenocysteine-tRNA specific): MaGeCK Score 1.37e-12
- DDI2 (DDI proteasomal shuttling factor 2): MaGeCK Score 2.45e-12
- SEPSECS (Sep (O-phosphoserine) tRNA:Sec (selenocysteine) tRNA synthase): MaGeCK Score 1.27e-11
- ALG1 (ALG1 chitobiosyldiphosphodolichol beta-mannosyltransferase): MaGeCK Score 3e-11
- ALG2 (ALG2 alpha-1,3/1,6-mannosyltransferase): MaGeCK Score 5.37e-11
- DHX35 (DEAH-box helicase 35): MaGeCK Score 9.62e-11
- SIAH1 (siah E3 ubiquitin protein ligase 1): MaGeCK Score 1.5e-10
- SSR2 (signal sequence receptor subunit 2): MaGeCK Score 2.05e-10

Cells: HEK293T (Embryonic Kidney Cell Line)
Setup: Timecourse, 6 Days
Phenotype: protein/peptide accumulation
